Set: Enzastaurin
Species: Homo sapiens
Database: Enrichr library LINCS L1000 Chem Pert Consensus Sigs
Set type: genes differentially expressed after treatment with a drug or compound
Resource: https://maayanlab.cloud/sigcom-lincs/#/Download

Up-regulated or higher (245):
MLLT11, PYCR1, CHST2, SLC2A6, TIMM17A, MICAL3, AMDHD2, GABRE, GPI, TUBB, SLC1A3, AHNAK2, BRMS1, UQCRFS1, TENM4, LRRC59, PDHA1, TRMT1, SRRM2, COL7A1, SLC3A1, ZNF692, ENO1, EPHA3, RPL10,
ZNF274, ABCE1, CHCHD3, MTRR, MOGS, PAXIP1, PUM3, TMCC1, NAA15, SCO2, DPP4, DBF4, ORC5, CIZ1, TRAPPC3, FARSA, NOP2, AIFM1, HSPA14, FADD, FOSL1, KRT14, ZNF146, SPON1, ASPA,
MRPS12, PSMD3, LIPG, DNAJC11, SLC2A1, KRT16, AP5M1, CYTL1, DDX56, PRR5, PUS1, GUCY1A1, WDR12, CAD, RANBP1, HOXC10, BMS1, MIPEP, HNRNPAB, SKP2, DHX30, PI4KA, ALDH3B2, RPP38, SHLD2,
MRPL12, KLK6, AGT, PES1, FEN1, PIP, MUC16, HP, PGGHG, IRAK1, TUBG1, CAPN15, THAP7, TMEM158, CDC25A, NOL11, DDX39A, PTP4A3, MRPS30, GGCT, PRPF31, CDC20, POLRMT, ZNF576, SDF2L1,
CA12, PEA15, GAL, TFRC, PAK1IP1, MCM6, EIF3B, DGCR2, LTF, GALNT14, ACACA, MRPL3, BBOX1, MCM3, SNRPA1, PRPF19, PUS7, CXCL13, DHCR7, COXFA4L2, AP1B1, MTPAP, NME1, CHI3L1, EXOSC4,
DUS1L, SMTN, NSMF, SRRT, BCS1L, MTX2, KAZN, KLK11, PDCD11, SLC5A6, S100A2, PFKP, GTF2H4, SRD5A1, PGAM1, MRPL4, ABCB6, MAT2A, IDH1, SLC25A13, ICMT, NAT10, BRIX1, FADS2, SRM,
HGS, TYMP, NES, NOP16, CDA, AMMECR1, EMP3, FGL2, MAD1L1, MED15, DDX10, NOC3L, MID1, TUBB3, EBP, ENO2, MAPK6, CLUH, FASTKD1, BIRC5, PDSS1, PWP2, RRP1B, FASN, CTPS1,
RRP15, RAD23B, MRTO4, INSIG1, TSKU, FABP7, CXCL14, PWP1, IMP4, PDZK1, DHRS11, NUP62, SMAD1, MSMO1, LSS, SRSF7, P2RY2, PTN, HIRA, SPP1, HPGDS, SCD, ZBED2, MREG, PREB,
QPRT, ANAPC2, LRIG1, PKM, PPRC1, TSEN2, STUB1, DNTTIP2, PRMT1, SCARB1, ABCF2, BYSL, TACC3, ACIN1, TUBB4B, UAP1L1, COL16A1, S100B, IMP3, TMEM109, OXA1L, TUBA4A, MRPS2, FCER2, HMGCS1,
PDAP1, RRS1, MRPS34, G6PD, SLC25A1, KLHL22, PLTP, DKC1, LMNB2, CUL1, TNC, SAMM50, PMM2, MED24, SUB1, SUV39H1, SLC6A8, CCDC86, BOP1, CALML4

Down-regulated or lower (242):
GNS, MARF1, UBE2B, PAPSS2, SERINC3, PIK3IP1, PLS3, SLC12A2, TSPAN7, ANKRA2, RNF13, DPYSL2, DLK1, HECA, PKIA, EIF5A, STOM, KCNJ2, TMEM50A, INSR, IL6ST, ANXA5, KRT8, CLDND1, NPTX2,
S100P, GRN, TSG101, STAR, SPARC, ALDH5A1, PDCD4, WASHC4, PFDN4, CEACAM5, HERPUD1, CIRBP, LBH, GNG11, CAST, HSD17B11, EGR1, TM4SF4, F2R, TNNT1, CHMP5, DKK1, CA2, CXCL2, CTBS,
AHR, PPM1B, CITED2, IFI6, THBS1, ALDH1A3, ADIRF, TFPI, IGFBP5, ANXA1, NRGN, PRAF2, PF4, TGIF1, TFPI2, MBNL2, HTATIP2, TSPAN31, BAMBI, GPR137B, F2RL1, SELENOP, CD302, PRKAR2B, IFNGR1,
CCN2, FBP1, PNMA2, TSPAN13, IGF1R, RPS27L, GPX1, ARHGAP29, CSGALNACT1, LMO2, PLSCR4, SMAD3, NEDD9, EFNA1, CEP57, TRIOBP, PEG3, ZNF217, PIGP, CRISPLD2, EVI2A, COQ8A, LXN, FZD6, HOPX,
EEF1A2, ID1, MT1M, DKK3, APLP2, ARID4A, DMAC2L, ALCAM, LY75, PCMTD2, CFD, ATP9A, TSC22D3, COL5A2, CHIC2, MXI1, BBX, PNRC1, MX2, PTX3, FXYD3, SERPINA3, ISG20, DNAJB4, MDK,
GOLT1B, DUSP6, ERP44, BNIP3L, TLE4, MT1G, MCL1, MT1E, TMEM59, BCAS1, GRAMD1C, KLF2, HBB, TLR4, GCC2, WDTC1, RNF103, LMBRD1, SAT1, SARAF, RAPGEF2, ARL6IP1, RECK, ANXA10, AK5,
BAG3, GSTM3, CD9, LYZ, CEACAM6, GALC, SLC35E3, DNAJC6, CD55, NEK7, CREBL2, MARCKS, SYT1, BTG1, GADD45B, QPCT, ALDH6A1, SLC2A10, MT1HL1, LCK, DSP, SLC38A2, CCNG2, TCF7, SGK1,
MT2A, HEXB, IL1R1, TXNIP, SRGN, CD52, GABARAPL1, MT1X, TOB1, CYBA, HAL, KLHL24, NBR1, CST3, BEX1, GABARAPL2, RASSF2, IL7R, HSD17B2, SLC35A5, SERINC1, CXCL12, CRIPT, BMP6, ENPP1,
NR1D2, IRS2, CDKN1B, ATF3, GULP1, MMD, TMSB15A, RAB11FIP1, FABP4, TM4SF1, WDR45, AMIGO2, MAP1LC3B, FSTL1, TMEM123, HSBP1, RPS6KA2, KLHDC2, TPM2, CCDC28A, CAMK2N1, KDM3A, IFI27, WIF1, HBP1,
EAPP, SMAGP, YPEL5, RB1CC1, VNN1, TBC1D15, ADGRG6, FOXO4, CPE, PADI2, DHRS3, MAFF, MT1H, MT1F, RGS4, RIOK3, JMJD1C
